# CPC013 MCF7 24H-mls-0146291.0001-10.0

Organism: Homo sapiens
Source: Enrichr library LINCS L1000 Chem Pert
Set type: genes differentially expressed after treatment with a drug or compound
Resource: https://clue.io/

Up-regulated or higher (45):
AAK1, ACTL7A, AGK, AK2, AMDHD2, APEH, APMAP, APOE, ATP2B1, B9D2, BNC2, CD40, CEBPD, CEP76, CLN5, COPZ2, CRYZ, CST6, DDB2, DUSP22, FGA, GNL3L, GYS1, IL16, IMPG1,
KCND3, L1CAM, LOC100170939, METTL4, MRPL15, NCK2, NOC2L, NUBP2, PNP, PROS1, PTK2B, RAD50, RPAP1, SMC1A, SRCAP, TAF1A, TLE6, TMEM230, USP14, WSB1

Down-regulated or lower (57):
- AASDHPPT (aminoadipate-semialdehyde dehydrogenase-phosphopantetheinyl transferase)
- ACTB (actin beta)
- ACTR5 (actin related protein 5)
- AMD1 (adenosylmethionine decarboxylase 1)
- APAF1 (apoptotic peptidase activating factor 1)
- ASB1 (ankyrin repeat and SOCS box containing 1)
- ASPHD1 (aspartate beta-hydroxylase domain containing 1)
- ATF7IP (activating transcription factor 7 interacting protein)
- ATP5MJ (ATP synthase membrane subunit j)
- BABAM2 (BRISC and BRCA1 A complex member 2)
- BAD (BCL2 associated agonist of cell death)
- BRD4 (bromodomain containing 4)
- CAPNS1 (calpain small subunit 1)
- CAPRIN1 (cell cycle associated protein 1)
- CCDC33 (coiled-coil domain containing 33)
- CD320 (CD320 molecule)
- CD47 (CD47 molecule)
- CD7 (CD7 molecule)
- CD86 (CD86 molecule)
- CDC14A (cell division cycle 14A)
- CDC23 (cell division cycle 23)
- CES3 (carboxylesterase 3)
- CLDN9 (claudin 9)
- COL4A6 (collagen type IV alpha 6 chain)
- COL5A1 (collagen type V alpha 1 chain)
- CRYBB2P1 (crystallin beta B2 pseudogene 1)
- CYP2D6 (cytochrome P450 family 2 subfamily D member 6 (gene/pseudogene))
- DAXX (death domain associated protein)
- DBR1 (debranching RNA lariats 1)
- DCP1A (decapping mRNA 1A)
- DEGS1 (delta 4-desaturase, sphingolipid 1)
- DENR (density regulated re-initiation and release factor)
- DUSP3 (dual specificity phosphatase 3)
- EED (embryonic ectoderm development)
- EGFR (epidermal growth factor receptor)
- ELMO1 (engulfment and cell motility 1)
- ESS2 (ess-2 spliceosome associated protein)
- GPATCH3 (G-patch domain containing 3)
- GPR25 (G protein-coupled receptor 25)
- H2AZ2 (H2A.Z variant histone 2)
- HADHB (hydroxyacyl-CoA dehydrogenase trifunctional multienzyme complex subunit beta)
- JMJD6 (jumonji domain containing 6, arginine demethylase and lysine hydroxylase)
- KAT6A (lysine acetyltransferase 6A)
- LSR (lipolysis stimulated lipoprotein receptor)
- MYL9 (myosin light chain 9)
- OXA1L (OXA1L mitochondrial inner membrane insertase)
- OXCT1 (3-oxoacid CoA-transferase 1)
- PAFAH1B3 (platelet activating factor acetylhydrolase 1b catalytic subunit 3)
- PAK4 (p21 (RAC1) activated kinase 4)
- PIP4K2B (phosphatidylinositol-5-phosphate 4-kinase type 2 beta)
- PPP1R14B (protein phosphatase 1 regulatory inhibitor subunit 14B)
- PSME2 (proteasome activator subunit 2)
- RFX5 (regulatory factor X5)
- STAT5B (signal transducer and activator of transcription 5B)
- TIMM17B (translocase of inner mitochondrial membrane 17B)
- YRDC (yrdC N6-threonylcarbamoyltransferase domain containing)
- ZC2HC1C (zinc finger C2HC-type containing 1C)
